TMEM200C
Homo sapiens, CM4AI KOLF21J CRISPRi Gene Perturbation Atlas, Harmonizome

Up-regulated genes (220):
AASDHPPT ABCA13 ACTL8 AGPS ALLC ALOX15B ANAPC13 ANKS4B APOBEC1 ARHGAP9 ARR3 ATOH1 ATOH7 AVPR1A B3GNT6 BAK1 BARX2 BRD8 C10orf95 C5orf58 C9orf43 CASQ1 CCDC116 CCNB3 CD22
CD5L CD80 CDCA7 CDH5 CDK8 CDKN2C CFAP61 CHRNB3 CNTFR COPZ2 CPA3 CRB1 CRYBA4 CST4 CXCL2 CXCR6 CYP2A6 CYP2D6 DGCR6L DKK1 DMRT1 DNLZ DNPEP DPPA3 DUSP29
EDC4 EDN1 EFCAB3 ELOA2 EMC1 EME1 ERP27 EXD1 FAM153A FAM90A1 FDPS FMOD FUT3 FYB1 G3BP1 GATA3 GBX1 GFAP GFI1B GLOD5 GOLGA6A GOLGA7B GUCA1C H2BW2 HAVCR1
HCN4 HKDC1 HRH1 HSPA1L HUS1B IFITM10 IL2RA IL6 IRAG2 ITGAL ITGB2 IZUMO4 JCHAIN KCNJ4 KCNMB1 KLF1 KLLN LBX2 LPGAT1 LRRC25 LRRC74B LY6G6D LY9 MAD2L1 MAN1A2
MC2R MC5R MCHR2 MEIS1 METTL21A MFGE8 MMP10 MOBP MOV10L1 MPPED1 MRC1 MRPS6 MSANTD1 MTCL3 MYL7 MZB1 NDP NIM1K NIPAL4 NPFFR1 NPIPA2 NPIPA8 NT5C1B NTRK1 NUDCD2
NWD1 NXNL1 NXPH2 NYX OCM OR10AG1 OR52A5 OR56A4 OR8D4 P2RX6 PADI1 PARP3 PCDHGA7 PER3 PF4V1 PLA1A PLAAT3 PLCH1 PLGLB1 PNPLA1 POPDC2 POU4F1 PPBP PRDM7 PRELP
PTPN22 RABL2A RASA2 RBM20 RFX6 RHOXF2B RNF17 SAMD7 SERPINA1 SGCA SH2B3 SHOX2 SIM2 SLC22A13 SLC2A2 SLC46A2 SLC5A9 SLCO1B1 SMTN SMYD1 SOX14 SPATA22 SPATS1 SPEGNB SPINK6
SPINT3 SPMAP1 ST6GALNAC2 STAP1 SYT10 TACSTD2 TAGLN TAS2R46 TCERG1L TCF21 TDRD15 TERT TEX13C TFPI TGFB3 TGM1 TM4SF19 TMEM139 TMEM87A TNFRSF9 TP53INP2 TRAF3IP2 TRAF3IP3 TRMT1 TRPC4AP
TRPM3 TTC24 TUBAL3 TXNDC8 TYRP1 TYSND1 TZMP1 UBE2NL UBXN10 USP26 VAV1 VSX1 WDFY3 WFDC10A WFDC13 WFDC8 ZDHHC23 ZNF322 ZNF556 ZNF630
